Organism: Homo sapiens
Source: Enrichr library L1000 Kinase and GPCR Perturbations
Set type: genes differentially expressed after knockdown, knockout, mutation or overexpression of the named gene
Resource: https://clue.io/

Up-regulated or higher (300):
FMO1, RNF19B, JRK, SPATA6L, PDE4C, MCPH1, TREM1, KIDINS220, SAMSN1, ALPK3, PRIM2, COQ8A, SPAG9, GPR75, ZNF362, EMG1, ITGB3, EXOC6B, MAGEC3, BCL2L1, LOC100294145, UFSP2, HNMT, KISS1, HNF4G,
IL1RAPL2, POLQ, PRKD1, PRICKLE3, CDON, RPP14, PF4V1, LRRC3, MRM1, FGGY, MRM3, PHC3, HSPBAP1, KANSL3, OVOL1, RASA2, GPR12, COL4A3, E2F8, SIVA1, TRDMT1, SLC17A5, ZFP30, LRRC1, PRKAG2,
TMA16, KXD1, PRDX2, GCM1, HADHB, TYW2, ADM2, ANAPC1, FSHR, ZBTB7C, PAFAH2, CCDC15, ETV7, KLHL20, MTNR1A, COPA, PCDHGA8, SLC7A10, MIS12, MAP3K7, JAK1, UTRN, TGFBRAP1, CTDSPL, FDPS,
RBFA, MAML3, PITRM1, ZC3H7B, ANGEL1, OR6A2, CCDC33, QRSL1, LYZL6, SAYSD1, CFAP46, SLC7A4, FAM50B, NPAP1, HYOU1, RNASEH2B, AFDN-DT, DUS4L, SLC2A10, PTPRC, WAPL, WNT16, KCND2, ANKRD26, NAT8,
H2BC11, CACNA1B, DDO, LILRB5, HOOK2, VAV2, HEMK1, NUP37, DOP1B, RORB, NTSR2, TBC1D8B, PIEZO1, FNTB, SLC5A4, GADD45GIP1, NRIP2, AGRP, SUGP1, KRT35, BMP10, KCNA1, DDX17, PEX6, PLAAT2,
B3GNT3, CNTN6, PDE4DIP, LIMS3, ZBED8, KIRREL1, ZNF175, PLK1, TNFSF12, GLUD1, TRIM2, FNDC8, PRKAB2, DNAJA3, MEGF6, ZNF112, ISG20L2, SLC34A1, ZNF205-AS1, CLUHP3, OR7A17, NDST2, SPRING1, GREB1L, TNFSF15,
SPATA7, RNF144A, BAIAP3, ADGRG3, CBL, FCGR1BP, DAB1, SCRN3, ERC1, APBB2, DSTYK, DRICH1, RSPH14, TOX, SPINT3, PIN4, GTF2H3, GSTT1, ZBTB6, UBQLN4, OR7A10, BCAP29, CCDC51, FMO5, RB1,
KCNMB3, TMLHE, TACR1, HDHD5, RREB1, LATS1, SEPTIN11, OSBPL7, PTPRB, G6PC2, PTH1R, PREPL, TNFSF18, SLC22A8, LMTK2, MAFG, RRP12, CCZ1B, SLC2A4, MAPK4, ZFAND1, RBKS, TECPR2, CD55, PDPR,
RNF24, ADAMTSL4, NGLY1, ZNF623, JHY, PWP1, CAMK1D, KLHL22, FOXE3, FABP3, OR3A3, PWP2, WDR25, MCF2, ROCK1, TMEM106C, RINT1, ZNF343, PDE6A, RANBP1, CACNA1D, TAAR3P, FGF16, ZKSCAN8, KIAA0894,
KIF4A, PAQR4, ADCY2, STK16, SLC39A9, TUB, ZZZ3, ZNF79, PGS1, CCN6, DBT, UGGT2, ZFPL1, VAMP3, TTI2, IL3, LPIN1, CBFA2T3, CYRIB, FLJ20712, GIPR, PLA2G2E, ST7L, LOC100131532, CD99,
VAC14, C8orf44, DNAI1, PAWR, BMP3, DNAH2, PREX2, BRAF, PEX1, ZNF287, ACSBG1, RAB32, DOCK9, CHRM2, TRIM66, PPP5C, MED9, HNRNPU, ZNF611, HBE1, ACAD10, GPR176, ZNF573, RHOBTB3, CDKN2AIP,
IFNA10, STAP2, LGI1, BUB1B, KATNA1, HCG9, YIPF4, COL11A2, GPR173, LOC729164, SLC2A11, C22orf46P, ABLIM3, TCP11, COQ3, PGF, ZNF701, CATSPERG, LAMTOR2, DDB1, UCN, LINC03124, SPART, FBXW12, CHRNA6

Down-regulated or lower (300):
AAK1, ABCD1, ABTB2, ACKR2, ADAM18, ADAMTS8, ADIPOR1, ADRB1, AHCTF1, ALG12, ALOX12B, AMBN, AMPH, ANKRD7, AP1G1, AP3B2, ARAP2, ARHGEF5, ARL4D, ARMH3, ARRB2, ARSA, ATOSB, ATP2B3, ATP5MC1,
ATP6V0A1, ATP6V0A4, ATXN7L1, AVL9, B3GALT4, B4GALT5, BAK1, BAP1, BCL2, BICRA, BLTP2, BMERB1, BMP1, BRD3OS, C12orf43, C8A, CACNG5, CAP1, CAPN1, CASKIN2, CCDC186, CCHCR1, CDC14B, CDH8, CDIPT,
CDK13, CDK5R1, CDK5R2, CFAP74, CHRNA10, CIAO1, CIZ1, CLIP1, CLSTN1, CNNM2, CNTN2, COX4I1, CPNE6, CPS1, CRYGD, CSTF1, CT62, CXADR, CXCL13, CYP2A7P1, DBF4, DCAF8, DHFR, DMAC2, DNM3,
DPY19L1, DUSP2, DUSP22, DVL3, EDA2R, EFS, EIF3L, EMC6, EPB41L1, EXOSC1, EZH2, F2RL1, FAIM2, FAM66D, FBL, FBXO38, FCAR, FGFR4, FKRP, FSCN2, FTCD, FZR1, GABRR2, GID8, GLP1R,
GMEB1, GPC3, GPRIN2, GRK2, HDGF, HDLBP, HECW1, HTR5A, HTR6, ISLR, ITPK1, KALRN, KBTBD4, KCNA4, KCNF1, KCNQ3, KCTD20, KHDRBS1, KIAA0513, KIR2DL2, KIR2DS1, KLK13, KLKB1, KLRD1, KPNA6,
KRT76, KRT85, LAD1, LARGE1, LDHC, LETM1, LGALS13, LHCGR, LILRA1, LILRA6, LINC00588, LMO7, LOC646934, LPCAT3, LSM14A, MAFK, MAGEL2, MAP2K1, MAP2K2, MAP3K9, MAPK1IP1L, MAPK3, MAPKAPK2, MEFV, MEOX1,
METTL8, MFAP3L, MIA2, MORC1, MRE11, MRPS30, MSI1, MTHFSD, MVB12B, MYF5, N4BP2L1, NDUFA7, NECTIN1, NFKB1, NFS1, NOS3, NOX5, NPAT, NPEPPS, NPPB, NPTXR, NR3C1, NRF1, OLFML2B, OPCML,
OR1A1, OR2F1, OR52A1, PAOX, PAX3, PCDH11X, PCNA, PCSK7, PDE3B, PEF1, PEX7, PFDN1, PHACTR1, PHACTR4, PHF24, PKNOX1, PLA2G3, PLSCR3, POU3F2, POU4F2, POU6F1, PPM1G, PRDM13, PRDM16, PRPF18,
PSG11, PSMD2, PTCD1, PTCH2, PTGER3, PTPN6, PTPRF, PTPRN, PURG, RAB22A, RAB3IL1, RABGGTA, RASAL1, RBM17, RECK, RGS6, RGSL1, RND1, RNF187, RNF40, ROR1, RORA, RPE65, RPL14, RPL17,
RPN1, RPS14, RPS4X, RPS6KA3, RSU1, RTN4, RUNX2, SCAMP1, SCAMP4, SCGB1D1, SEC61A2, SERPINA4, SGCG, SH3TC2, SLC25A11, SLC35A3, SLC38A12, SMG7, SMR3B, SNAPC2, SNRNP35, SNX17, SOCS3, SPATA31C2, SPHK2,
SRC, ST3GAL6, ST6GALNAC4, STMN1, STRN4, STX4, SUCLG1, SUPT5H, SUZ12, TAF1D, TARBP2, TBCB, TBKBP1, TBX6, TCHH, TCL6, TERF2IP, TIMELESS, TMEM183A, TMPRSS4, TNFSF10, TNFSF11, TNS1, TRAPPC8, TRIM62,
TRMT5, TUBB6, TUBBP5, TXN2, TXNRD1, UBE2D3, UBE4A, ULBP1, ULK4, UPK3B, UQCRC1, VPS4A, VPS52, VPS9D1, WAC, ZBTB22, ZDHHC14, ZMYND8, ZNF174, ZNF236, ZNF528, ZNF771, ZNF862, ZSCAN2, ZYX

Set: CELSR3 knockdown 96h HA1E
